Organism: Homo sapiens
Source: Enrichr library LINCS L1000 Chem Pert
Set type: genes differentially expressed after treatment with a drug or compound
Resource: https://clue.io/

Up-regulated or higher (66):
CLCNKB, PIP4K2A, NHLRC2, BFSP1, ZNF83, FOXM1, ITGB1BP1, PPFIBP2, TBC1D1, CYCS, KCND3, MARS1, ZSCAN12, NCAPD2, DUSP7, OCEL1, CDH3, IQSEC3, JAG1, NPDC1, YRDC, LILRB3, IGHMBP2, REEP5, ZNHIT3,
ZNF821, ITCH, IGF1R, OGT, TRAM2, TANK, IFT122, HAVCR1, SMYD3, PPIA, PRR14, FERMT2, RNF34, CAST, LITAF, NR4A3, CTNNAL1, CXCR4, ITIH4, DTNA, TAPBPL, DEFB1, MAPK1IP1L, PGAM1, AP2B1,
TIMP3, PCBD1, PSMD10, OR7A5, ZNF787, TG, PIP, MEAK7, CCND2, ARHGAP12, PSG3, RPS6KB1, PGGT1B, GNA15, FBXO7, INVS

Down-regulated or lower (50):
ATF4, CLDN15, ARID1A, ARPC4, MAPKBP1, KIF5C, HCG4, GP2, ATXN7L1, REX1BD, CLDN7, FAM163A, CPS1, EHMT1, BABAM2, ADCY2, CRYZL1, AHSA1, CEP85, NPBWR2, RNPS1, ARHGAP35, CDKN2A, DPYSL3, BMP10,
EPB41L1, CACNB1, CD7, APBA1, CA5BP1, DMWD, CPS1-IT1, EPOR, BAHD1, FGA, CGREF1, CYP51A1, CNGB1, GATA3, TMEM109, DHRS12, EIF2S2, AQP1, ACRV1, CCL5, GNL3L, CHRNB1, EML3, C1orf35, PMP22

Set: CPC001 HA1E 6H-sb 269970 hydrochloride-10.0
